Compound: Prestwick-981
Species: Homo sapiens
Database: DSigDB
Evidence: expression signature from Connectivity Map microarrays

Down in HL60 cells (3):
POLH, SIX3, TFAP2A
